# CALCRL

Organism: Homo sapiens
Source: Enrichr library LINCS L1000 CRISPR KO Consensus Sigs
Set type: genes differentially expressed after knockdown, knockout, mutation or overexpression of the named gene
Resource: https://maayanlab.cloud/sigcom-lincs/#/Download

Up-regulated or higher (246):
SRGN, HIRA, CHRDL1, SINHCAF, TUBB2A, UPF2, PTP4A1, LTF, CEMIP, CHP1, MOXD1, RAB29, OAT, MPHOSPH8, ANXA1, AKR1C2, FOSB, DSP, LXN, DENND1B, DYRK3, LAMA4, PLIN1, SAT1, VLDLR,
JCHAIN, CEBPZ, SLA, NCKAP1L, LCP1, GPR183, TGM2, SELL, ABHD4, FOSL2, PDCD4, PMAIP1, DSTN, DMXL1, SERPINB1, RARRES2, IFI27, CMPK1, LHFPL2, PHF11, N4BP2L2, RUBCNL, CD200, RAD23B, LGMN,
UBE2L6, EPCAM, PCNA, MPDZ, IFI30, CRYBG1, CD52, NUDT4, EEF1A2, VASH2, BLNK, BCAS3, FAS, NNAT, KLF1, KCNN4, AMDHD2, INPP5F, DHDDS, PTGIS, SORBS1, SRBD1, SRPX, TKT, PTPRO,
ADPRM, HACD2, CCP110, MGP, RNH1, BPGM, THBS1, PYGB, CAMK2N1, ADH1B, PSAP, HTATIP2, SH3YL1, ALAD, COBLL1, HSD11B2, DNAJC7, COG7, MOCOS, ZNF331, DNAJC6, PCOLCE2, ATF3, AREG, LGALS9,
HSPA1A, ZNF589, ADA2, EFEMP1, ORC4, CYP1B1, CDH1, TUBB6, PHLDA2, ENPP2, UXS1, SLC15A2, UCHL1, IL2RG, DCUN1D4, TFDP2, YPEL5, GNPTAB, PPP1R15A, LETMD1, LPXN, MX1, KRT18, CD36, TPD52L1,
GABRP, ALDH5A1, SERPINA3, FBLN1, PPP1CB, ENO2, MZB1, ID3, TNFAIP8, HILPDA, CHST11, G0S2, ZFP36L2, WNK1, LPL, SERPING1, VAMP8, AOC3, MME, NFIL3, MCOLN1, AEBP1, RGS10, PALLD, PRKAR2B,
SPOCK1, TP53I3, IRS2, RGCC, EIF2S3, C5AR1, LMCD1, ZNF451, USP15, CSTA, S100A10, THBS2, MAL, TRIM22, YWHAQ, HTR2B, HS2ST1, TARBP1, HSPH1, TSC22D1, IGLL1, MPP1, TACSTD2, PLTP, TPM2,
PRSS21, NVL, ARPP19, OSBPL8, IER3, FTH1, ZNF185, CNOT4, COX7A2L, ADIPOQ, RBP4, MYO5A, DENND2D, CEP68, CD69, RB1, SLC5A6, ZEB1, HSPB1, PAGE4, POU2AF1, CD59, PROM1, GDI2, AKAP11,
BCL2A1, HPS5, ETFB, LSM5, ABCA8, TFRC, RHOB, GM2A, SERPINF1, AVPI1, LPIN1, MYB, TLK1, NMI, CD58, JAK2, FABP4, PLGRKT, RGS4, GSTP1, IGFBP2, ALDH1A3, MICB, TRAF3IP2, SFRP4,
SLC4A1, PLAAT3, CXCL13, TMPRSS2, ADM, DUSP1, TCAF1, INHBA, GEM, IVNS1ABP, SLC7A5, SSR3, DNTT, GFPT2, ISG20, GYPC, RANBP2, FABP5, PGD, SPINT2, RCAN1

Down-regulated or lower (248):
DSC1, STUB1, FABP1, SULT2A1, HSD17B2, KLF5, DPYSL3, LIPG, SLC39A14, ENPP1, ABHD6, BCAM, TSPAN12, SLC2A4RG, NYNRIN, NCAM1, HPGD, ASCL1, TENT5A, SUV39H1, RAPGEF5, ALB, EIF4G1, MAGED2, PBX1,
LGR5, APOLD1, CRP, GCLM, PCSK6, SPC25, DLK1, RPN1, ZFPM2, SLC39A6, ABHD17A, CAMKK2, BEX1, DSC3, EFNB2, GRIA2, BMP2, KLK7, SCGB2A2, SLC26A3, TYRP1, FABP7, DGKD, PPP1R13B, HYOU1,
F2RL1, MTTP, S100P, PRKCZ, ENPEP, OXTR, APOC3, CEP55, NPTX2, AADAC, KCTD5, DEFA5, TTN, CTDSP1, DKK2, EDNRB, PPP2R2B, NOVA1, ALDOB, CXCL5, HOMER1, STK25, SPRY1, USP22, NTRK2,
ACTA1, CALCB, SUN2, FGFR3, ITM2A, IL20RA, NRN1, TNNI2, COL1A2, EMP2, ACTN4, LRIG1, SUB1, KCNJ16, LYPD1, RTN2, PLAAT1, SCARA3, CD63, KRT17, AGT, NPY1R, PCP4, TNNT1, CYP26B1,
MYO1D, MTA1, RNF128, MAGEA3, EFHD2, MEF2C, NKX2-2, DNAJA3, PTOV1, UGT2B17, CYP2J2, DOCK9, SKP2, ADCY9, RAPGEF4, INPP5A, KIF18B, FADD, ABCB1, MYBPC2, UGT2B28, HOXC6, NR2F6, CANT1, TSPAN8,
ADGRG2, UPK1B, RAP2A, ABCB6, PCK2, HAL, INSR, TRIO, RNF4, DHX15, SLC2A2, MYL1, ARHGAP29, PID1, TPSB2, ZBTB16, HMGN3, EGLN2, THAP12, HP, SPINK1, RNPS1, KIF5B, PI3, SCAND1,
GATM, PIPOX, SUSD5, PDIA4, ADGRL3, OLFML2A, APOA1, RGS13, TPSAB1, KCNB1, CP, CLIC5, RPS4Y1, ARG1, CPB1, TNS3, HHEX, BCHE, SLC75A1, EXOC7, PDGFD, SERPINA7, PEG3, CDCA4, CPS1,
TBC1D9B, TENT4A, PTP4A3, NUDCD3, PDZK1, EIF1AY, OLFM1, SERPINB5, PTBP1, CRIP1, HMGCS2, TFF3, PTN, BEX3, CDKN3, MYOT, CYC1, MFHAS1, KCNJ2, SCGB1D2, GGH, HMG20B, CPNE1, AGR2, CCL20,
ZBED2, CLU, DYNC1LI2, SGCE, SHCBP1, KIF20A, CLDN1, PAK1, ACADVL, RYR1, MET, CYP4F3, MEOX1, CALCA, TUBA4A, RGS5, LRRC17, DHRS2, CPE, NTS, ID2, APMAP, DUSP7, FBN2, FIS1,
SNRNP70, APOB, KLHL41, BRD2, SLC38A1, HNRNPDL, PPIF, GAREM1, SLC25A13, KIAA0930, ENO3, HOOK1, SLPI, MYL2, NECTIN3, AUTS2, GSTA1, HDAC1, COL3A1, S100A2, LRPAP1, MCM7, MB
